# CPC006 THP1 6H-losartan potassium-160.0

Organism: Homo sapiens
Source: Enrichr library LINCS L1000 Chem Pert
Set type: genes differentially expressed after treatment with a drug or compound
Resource: https://clue.io/

Up-regulated or higher (67):
- AAK1 (AP2 associated kinase 1)
- ABR (ABR activator of RhoGEF and GTPase)
- ADH5 (alcohol dehydrogenase 5 (class III), chi polypeptide)
- AFF1 (ALF transcription elongation factor 1)
- APOC1 (apolipoprotein C1)
- ASRGL1 (asparaginase and isoaspartyl peptidase 1)
- ATN1 (atrophin 1)
- ATP2B3 (ATPase plasma membrane Ca2+ transporting 3)
- ATP6V0A1 (ATPase H+ transporting V0 subunit a1)
- BAIAP2 (BAR/IMD domain containing adaptor protein 2)
- C5 (complement C5)
- CALCRL (calcitonin receptor like receptor)
- CCND2 (cyclin D2)
- CD33 (CD33 molecule)
- CDH3 (cadherin 3)
- CDHR1 (cadherin related family member 1)
- CEP76 (centrosomal protein 76)
- DBI (diazepam binding inhibitor, acyl-CoA binding protein)
- DKFZP434A062 (uncharacterized LOC26102)
- DTX2 (deltex E3 ubiquitin ligase 2)
- EXT1 (exostosin glycosyltransferase 1)
- FAM131B (family with sequence similarity 131 member B)
- FASTKD5 (FASTK mitochondrial RNA regulator 5)
- FBXO9 (F-box protein 9)
- FRS3 (fibroblast growth factor receptor substrate 3)
- GABRR2 (gamma-aminobutyric acid type A receptor subunit rho2)
- GOLGA2 (golgin A2)
- HAX1 (HCLS1 associated protein X-1)
- HTR5A (5-hydroxytryptamine receptor 5A)
- ID3 (inhibitor of DNA binding 3)
- ID4 (inhibitor of DNA binding 4)
- IDUA (alpha-L-iduronidase)
- IGHMBP2 (immunoglobulin mu DNA binding protein 2)
- IMPDH1 (inosine monophosphate dehydrogenase 1)
- ITGA8 (integrin subunit alpha 8)
- KIAA0408 (KIAA0408)
- KLHL26 (kelch like family member 26)
- KRT5 (keratin 5)
- LHCGR (luteinizing hormone/choriogonadotropin receptor)
- MAP4K5 (mitogen-activated protein kinase kinase kinase kinase 5)
- NPEPL1 (aminopeptidase like 1)
- NQO1 (NAD(P)H quinone dehydrogenase 1)
- OR10J1 (olfactory receptor family 10 subfamily J member 1)
- PGAM1 (phosphoglycerate mutase 1)
- PHKA1 (phosphorylase kinase regulatory subunit alpha 1)
- PRX (periaxin)
- PTPN22 (protein tyrosine phosphatase non-receptor type 22)
- REEP4 (receptor accessory protein 4)
- RPA1 (replication protein A1)
- RPS6KB1 (ribosomal protein S6 kinase B1)
- RREB1 (ras responsive element binding protein 1)
- SERPINB13 (serpin family B member 13)
- SLC25A13 (solute carrier family 25 member 13)
- SLC27A3 (solute carrier family 27 member 3)
- SPINK2 (serine peptidase inhibitor Kazal type 2)
- SRC (SRC proto-oncogene, non-receptor tyrosine kinase)
- SULT1E1 (sulfotransferase family 1E member 1)
- TBC1D1 (TBC1 domain family member 1)
- TCP10L (t-complex 10 like)
- TCP11L1 (t-complex 11 like 1)
- TSKU (tsukushi, small leucine rich proteoglycan)
- WASHC4 (WASH complex subunit 4)
- WSB2 (WD repeat and SOCS box containing 2)
- ZNF335 (zinc finger protein 335)
- ZNF821 (zinc finger protein 821)
- ZNF83 (zinc finger protein 83)
- ZNF862 (zinc finger protein 862)

Down-regulated or lower (38):
BCLAF1, FBXO38, BNC2, GLP2R, GP2, FANCI, PDS5B, PLSCR1, GBE1, CPS1-IT1, DAG1, CD68, TSR3, ADD3, ADO, AOX1, CEP83, HGF, ABHD2, GATA3, ACO2, CD3E, TSPAN6, HCN2, SLC35F6,
BBLN, SPEN, AZI2, GNA11, AGL, C1orf116, CENPS, FDFT1, BCAT1, GGA1, IFNA2, TASL, DDR1
